Organism: Homo sapiens
Source: Harmonizome dataset LINCS L1000 CMAP Chemical Perturbation Consensus Signatures
Set type: small molecule perturbation
Association: gene-small molecule associations by differential expression of gene following small molecule perturbation
Measurement: gene expression by L1000 assay

Increased expression (165):
MGST3, MS4A4A, RHOT1, PRR5L, MAOA, MSR1, GSTM4, COX6C, PDE6D, ALOX5AP, ATP5F1C, PTPRC, ATP5PF, KPNA2, PSMA3, CLDND1, KHDC4, MFF, RBBP7, C1QB, MRPL39, GAL3ST4, CDK1, DHFR, RAD21,
LRRC37A3, PEX3, SLC25A5, ISCA1, MS4A6A, DCAF13, ADORA3, CNOT8, ECI2, AP5M1, AKTIP, DAB2, ANXA7, MGAT4A, DLD, NGLY1, PTPRO, NDP, GINS1, SLCO2B1, SDHD, PPP1CC, RSRP1, MPC2, CREG1,
CD53, GSDMB, TPMT, SPCS1, ASPM, GMNN, FASTKD1, PCMT1, MOB4, POLR2J4, FCGR2B, CLCA1, ABCA8, PGRMC1, SNX2, SNTB2, NDUFA1, SLC25A36, COL4A3, ANKRD46, IQGAP2, GABARAPL2, TOP2A, ABHD18, NEK7,
OGG1, HADHB, CDKN3, CGRRF1, SPTSSA, IL33, MPC1, CD2, GIMAP4, USP33, ITM2A, HLTF, RPS6KA1, FUBP1, ARMC1, RINT1, RNF139, TEX2, VSIG4, PRPSAP1, ZBTB1, NIPSNAP2, UMOD, SCAMP1, CTSC,
NDUFB3, UQCRC2, SELENOT, USO1, SKP1, TCFL5, ORC3, CASP6, CD164, NDST4, FYB1, SMIM8, NDUFB4, RB1, DCK, CEP43, PDHB, MFN1, TMOD1, SDHB, HLA-DRB1, RNGTT, KIF20A, TLR1, AK4,
MDH1, IDH1, CYBB, CEACAM1, SAMSN1, GLRB, SUCLG1, ATP5IF1, ATAD2, STX7, ALDH9A1, PSMC2, TMEM50A, GVINP1, STAT1, SLIRP, FGF1, COPB1, ATP5MC3, CPM, ZNF44, MAGEH1, RAP1GAP, GIMAP6, TREM2,
MAPRE1, GLE1, DPP6, ZNF273, ITM2C, SF3B5, ZNF248, M6PR, SLC35A1, PCNX4, TEFM, COA1, LSM3, NDUFA5, TMEM168

Decreased expression (256):
SHMT2 SPOUT1 VARS1 ZNHIT2 TCHH TRIB3 SIL1 TSSC4 IL5RA INO80B DHX34 TJAP1 TOM1 FAAP100 ZNF408 PRPF19 TPRA1 TBC1D22A SLC3A2 DPM2 ZNF444 EWSR1 KRT14 SDC4 POLR3C
ZNF282 ARFRP1 SLC6A9 ZNF787 KCTD15 DVL1 PPP2R3B PPP1R15A PTGES SCNN1D CYP4F11 ZNF668 RNF25 PNKP UTS2 MED16 DXO ROS1 YIPF2 CTDSP1 HTT SLC7A11 MICALL1 CROCC JMJD4
LCN1 AARSD1 HTR7 ATP9B YARS1 LILRA1 SARS2 RRP7A STATH MPIG6B CAMTA2 TYMP MED22 OR1A2 CFP NADK C5 ARFGAP2 DAZAP1 WDR18 THOC6 ARHGEF2 ZFP36L1 CLN6 DNAJB12
TBC1D17 RHOD AKR1C1 MAD1L1 PIGO CNOT3 TOLLIP CAVIN3 APOBEC3A MAN1B1 DNAJC17 ZBTB17 BRD9 AKR1C2 SARS1 STOML1 TPD52L2 RGS12 SDC1 MLST8 NFATC1 PLEKHA6 NOP53 CHMP6 BTBD2
MAN2C1 MARK2 NUDT18 CCDC9 SLC12A4 FKBP10 RHBDD3 AKR1D1 GATA1 PES1 NLE1 TIMP1 MPPED1 PCIF1 STC2 MYO19 PVR SERPINF2 PRKAR1B PPAN SMG9 GPAA1 DDX54 MTG1 CBS
PLXNA2 RNPEPL1 ALOXE3 DNAAF8 PLEKHM2 NFKBIE HSPA1L DNAAF1 MYG1 NFKBIL1 FFAR2 NTN1 LFNG AGPAT4 GTPBP2 PRPF31 KHNYN RNF208 NRL AVEN PACS2 URM1 REXO4 LIPC FBXW4
FRAT1 HGH1 ATP13A1 PHLDA3 PFKFB1 COXFA4L2 PEX10 AP5Z1 BAIAP2 C11orf68 SYMPK DDIT4 PHLDA1 EVA1B LTBR KLC2 CYP7A1 TMEM222 SLC38A7 GANAB POMT2 TRMT1 XBP1 DEFB4A AEN
HOXC13 DNASE1L1 OR1A1 RNF126 ASGR2 RCC1L MATN3 RAB11B SMYD5 SDF4 ZFAND3 UBXN6 TKFC FAM174C SEMA4A HDGF LRRC3 DNAJB2 PTPA NOP14 MYBBP1A HSPA6 DTNB SPMAP2 SGSH
NUCB1 RMND5B APBA3 BATF MXD4 PCDHGB4 TCP11L1 KCNK15 SEC14L3 CFHR5 FASTKD4 NINJ1 PXDC1 NCBP3 EIF4EBP1 USP19 FOSL1 TSSK1B VPS51 GRIN2D ETV4 WDR13 SLC35H1 MVD YIPF3
MBD3 MRPL28 DDX56 VTN EML3 SMG5 PKN1 PPRC1 TMEM161A MCRS1 PLEKHH3 KRT84 NOC4L CENPB HPN RUFY1 ZBTB48 DLEC1 VWF CHST15 PTPRU MAPRE3 NPM3 PTBP1 SOX21
TTLL12 CACFD1 CIZ1 BYSL NECTIN1 GMPPA

Set: BRD-A12830281
